Organism: Homo sapiens
Source: Harmonizome dataset CMAP Signatures of Differentially Expressed Genes for Small Molecules
Set type: small molecule perturbation
Association: gene-small molecule associations by differential expression of gene following small molecule perturbation
Measurement: gene expression by microarray

Increased expression (98):
H1-6, L3MBTL1, HSF1, RPL35A, SPN, ATP10B, CBL, KCNJ3, POLM, COL19A1, ADD2, RASAL2, MED18, ZZEF1, MEGF6, ALOX15, TRIM29, C1orf54, GGT1, COL1A1, CALCR, TBC1D17, RAB36, SMTN, KLF2,
AP5Z1, ATP2A3, TGFBR1, TMC6, RTN2, WWOX, KLK13, CDHR2, PHC3, CHAT, NBL1, PML, CDK6, IL17RC, GAS7, GPATCH2L, ARAP1, LGALS4, TOP3A, DBN1, FLI1, GRAP, TM2D1, CDC42EP1, GPR157,
SERHL2, PKNOX2, HPGD, ZNF442, ADORA1, INKA2, SNPH, SH3BP2, CDKAL1, SH3GL3, EPN1, ABCB6, CYLC1, ACO2, PLN, BAZ2A, CFAP45, TRIB2, TBX5, EFR3B, KRIT1, DLC1, MST1R, MYL4, IFT27,
DOK5, AKAP11, F12, DDIT3, FKBP8, VPS37A, MAFB, BAIAP2, IFI6, CHST3, CACNB1, WNK1, BTF3P11, EGR1, TM4SF5, MSI1, ZMIZ2, LSS, IKZF1, DCAF4, CYP1A1, CUL9, CRAT

Decreased expression (99):
- MC1R (melanocortin 1 receptor)
- ZNF652 (zinc finger protein 652)
- ZNF747 (zinc finger protein 747)
- SLC20A2 (solute carrier family 20 member 2)
- BRIP1 (BRCA1 interacting DNA helicase 1)
- MINPP1 (multiple inositol-polyphosphate phosphatase 1)
- HSD17B11 (hydroxysteroid 17-beta dehydrogenase 11)
- GINS4 (GINS complex subunit 4)
- XK (X-linked Kx blood group antigen, Kell and VPS13A binding protein)
- RNF19A (ring finger protein 19A, RBR E3 ubiquitin protein ligase)
- MANEA (mannosidase endo-alpha)
- ZNF816 (zinc finger protein 816)
- ASAP1-IT1 (ASAP1 intronic transcript 1)
- ARID3B (AT-rich interaction domain 3B)
- MEFV (MEFV innate immunity regulator, pyrin)
- VEGFC (vascular endothelial growth factor C)
- FZD3 (frizzled class receptor 3)
- NPY1R (neuropeptide Y receptor Y1)
- RNF146 (ring finger protein 146)
- COCH (cochlin)
- ZSCAN26 (zinc finger and SCAN domain containing 26)
- CDC7 (cell division cycle 7)
- DTWD1 (DTW motif tRNA-uridine aminocarboxypropyltransferase 1)
- SPC25 (SPC25 component of NDC80 kinetochore complex)
- CBR4 (carbonyl reductase 4)
- MAP3K6 (mitogen-activated protein kinase kinase kinase 6)
- SYTL2 (synaptotagmin like 2)
- OTUB2 (OTU deubiquitinase, ubiquitin aldehyde binding 2)
- CRYZL1 (crystallin zeta like 1)
- CEMIP2 (cell migration inducing hyaluronidase 2)
- VPS54 (VPS54 subunit of GARP complex)
- AKTIP (AKT interacting protein)
- ACYP1 (acylphosphatase 1)
- LCP1 (lymphocyte cytosolic protein 1)
- TMEM184B (transmembrane protein 184B)
- GID4 (GID complex subunit 4 homolog)
- LTBP2 (latent transforming growth factor beta binding protein 2)
- HERC6 (HECT and RLD domain containing E3 ubiquitin protein ligase family member 6)
- NUBPL (NUBP iron-sulfur cluster assembly factor, mitochondrial)
- TRIM5 (tripartite motif containing 5)
- DENND4A (DENN domain containing 4A)
- CPPED1 (calcineurin like phosphoesterase domain containing 1)
- SECISBP2 (SECIS binding protein 2)
- OSGEPL1 (O-sialoglycoprotein endopeptidase like 1)
- SPAG1 (sperm associated antigen 1)
- ZNF280D (zinc finger protein 280D)
- RP2 (RP2 activator of ARL3 GTPase)
- RECQL4 (RecQ like helicase 4)
- DUSP2 (dual specificity phosphatase 2)
- CILK1 (ciliogenesis associated kinase 1)
- ADCY6 (adenylate cyclase 6)
- PLA2G4C (phospholipase A2 group IVC)
- ZNF813 (zinc finger protein 813)
- ETNK2 (ethanolamine kinase 2)
- DYRK3 (dual specificity tyrosine phosphorylation regulated kinase 3)
- JHY (junctional cadherin complex regulator)
- IRF2BP1 (interferon regulatory factor 2 binding protein 1)
- ACADSB (acyl-CoA dehydrogenase short/branched chain)
- WRN (WRN RecQ like helicase)
- EIF5A2 (eukaryotic translation initiation factor 5A2)
- ACTR8 (actin related protein 8)
- FGD6 (FYVE, RhoGEF and PH domain containing 6)
- BAGE (B melanoma antigen)
- ZNF226 (zinc finger protein 226)
- ZNF143 (zinc finger protein 143)
- DNAJC13 (DnaJ heat shock protein family (Hsp40) member C13)
- FBXO22 (F-box protein 22)
- KDM5C (lysine demethylase 5C)
- CLDND1 (claudin domain containing 1)
- GARRE1 (granule associated Rac and RHOG effector 1)
- TTC17 (tetratricopeptide repeat domain 17)
- FCHSD2 (FCH and double SH3 domains 2)
- TWF2 (twinfilin actin binding protein 2)
- IDI2-AS1 (IDI2 antisense RNA 1)
- NIPAL2 (NIPA like domain containing 2)
- COPZ2 (coat protein complex I subunit zeta 2)
- SEMA4A (semaphorin 4A)
- SCAI (suppressor of cancer cell invasion)
- MAP4K3 (mitogen-activated protein kinase kinase kinase kinase 3)
- ANAPC10 (anaphase promoting complex subunit 10)
- TBC1D19 (TBC1 domain family member 19)
- PGGT1B (protein geranylgeranyltransferase type I subunit beta)
- ANKRD36 (ankyrin repeat domain 36)
- CENPQ (centromere protein Q)
- POLR3F (RNA polymerase III subunit F)
- CASP8AP2 (caspase 8 associated protein 2)
- PRKAR2B (protein kinase cAMP-dependent type II regulatory subunit beta)
- ITGA3 (integrin subunit alpha 3)
- H2AC16 (H2A clustered histone 16)
- TMEM184C (transmembrane protein 184C)
- DRC8 (dynein regulatory complex subunit 8)
- ZNF329 (zinc finger protein 329)
- CYP26A1 (cytochrome P450 family 26 subfamily A member 1)
- GSTA4 (glutathione S-transferase alpha 4)
- PPP4R3B (protein phosphatase 4 regulatory subunit 3B)
- FAM184A (family with sequence similarity 184 member A)
- PUS7L (pseudouridine synthase 7 like)
- TM6SF1 (transmembrane 6 superfamily member 1)
- ZFYVE16 (zinc finger FYVE-type containing 16)

Gene list: simvastatin-4828
